Gene list: CPC005 VCAP 24H-mk 212-10.0
Species: Homo sapiens
Database: Enrichr library LINCS L1000 Chem Pert
Set type: genes differentially expressed after treatment with a drug or compound
Resource: https://clue.io/

Up-regulated or higher (28):
- AAGAB (alpha and gamma adaptin binding protein)
- ADGRB3 (adhesion G protein-coupled receptor B3)
- ATXN7L1 (ataxin 7 like 1)
- CDK1 (cyclin dependent kinase 1)
- ERC2 (ELKS/RAB6-interacting/CAST family member 2)
- HACD3 (3-hydroxyacyl-CoA dehydratase 3)
- HEMK1 (HemK methyltransferase 1, mitochondrial release factors N(5)-glutamine)
- PLSCR2 (phospholipid scramblase 2)
- PLSCR4 (phospholipid scramblase 4)
- PLXDC1 (plexin domain containing 1)
- PLXNA1 (plexin A1)
- PLXNB1 (plexin B1)
- POLR3F (RNA polymerase III subunit F)
- POP5 (POP5 ribonuclease P/MRP subunit)
- RFPL2 (ret finger protein like 2)
- SLC22A1 (solute carrier family 22 member 1)
- SLC22A5 (solute carrier family 22 member 5)
- SLC30A10 (solute carrier family 30 member 10)
- SLC38A6 (solute carrier family 38 member 6)
- SNAPC3 (small nuclear RNA activating complex polypeptide 3)
- SOD2 (superoxide dismutase 2)
- SPINK2 (serine peptidase inhibitor Kazal type 2)
- SPN (sialophorin)
- SPPL2B (signal peptide peptidase like 2B)
- SQLE (squalene epoxidase)
- SRC (SRC proto-oncogene, non-receptor tyrosine kinase)
- SRGN (serglycin)
- SSTR3 (somatostatin receptor 3)

Down-regulated or lower (20):
- ADD3 (adducin 3)
- ARHGEF18 (Rho/Rac guanine nucleotide exchange factor 18)
- BEX4 (brain expressed X-linked 4)
- CALU (calumenin)
- CCDC91 (coiled-coil domain containing 91)
- CDC14A (cell division cycle 14A)
- COCH (cochlin)
- DCAF11 (DDB1 and CUL4 associated factor 11)
- DNAJC6 (DnaJ heat shock protein family (Hsp40) member C6)
- ITPR1 (inositol 1,4,5-trisphosphate receptor type 1)
- KIAA0509
- KRT31 (keratin 31)
- NOS2 (nitric oxide synthase 2)
- NOX4 (NADPH oxidase 4)
- NOX5 (NADPH oxidase 5)
- NRP1 (neuropilin 1)
- PRDM5 (PR/SET domain 5)
- PRUNE1 (prune exopolyphosphatase 1)
- ZNF821 (zinc finger protein 821)
- ZNF83 (zinc finger protein 83)
